Nova1 midhindbrain Knockout GSE69711
Mus musculus, Enrichr library RNA-Seq Disease Gene and Drug Signatures from GEO

Study: GSE69711
Set type: genes differentially expressed between conditions of a GEO RNA-seq study
Resource: http://www.ncbi.nlm.nih.gov/geo/

Up-regulated or higher (499):
Acly, Unc13b, Aco2, Nrxn2, Hecw1, Tubb4a, Atp6v0a1, Syt1, Copa, Ank2, Gm42785, Adnp, Mtus2, Ca12, Zc3h7b, Wdfy3, Nrxn1, Rpl3, AC152063, Kif26b, Sptb, Myt1l, Selenop, Eef1a1, Sox11,
Plxna2, Fstl1, Cadps, Lmo3, L1cam, Fam168b, Runx1t1, Gpc1, Tubb2a, Tuba1a, Gnas, Pou3f3, Megf9, Fbn1, Gm29013, Csnk1a1, Ubxn7, Pdgfra, Ebf1, Lifr, Igfbp2, Astn1, Zfp488, Gabbr2, Sub1,
Zfand5, Rtn4, Slc38a2, Mef2a, Col9a3, Smarca4, Washc2, Mcf2l, Eef2, Atp11c, Map1a, GM21897, Igf2, Sema5a, Tmtc1, Grm5, Peg10, Pde1c, Ssbp2, Ccnl2, Pbx3, Sbk1, Nefl, Grk4, Mapt,
Gm45038, Dpysl2, Ncam1, Snhg11, Ube2o, Ube3a, Ppp2r1a, Bag6, Chl1, Msi2, Serinc1, Prrc2b, Cdh7, Hectd4, Napb, Dpysl5, Nxph1, Dync1i2, Lsamp, Cyb5r4, Srsf5, Gm42857, Cpsf6, Dcx, 6820431F20Rik,
Itpr1, Pja2, Eml5, Tulp4, Gm13394, Rufy3, Ppp2r2c, Chd8, Gpcpd1, Sik2, Slc7a5, Phgdh, Ank3, Gm44715, Grin3a, Id2, H3f3b, Mab21l1, Bltp1, Map1b, Trim67, Stmn1, Stxbp1, Mast4, Noct,
Stmn2, Clstn1, Cntn4, Uty, AW822252, Sez6, Hnrnpk, Txnip, Nfasc, Gnb2, Snap25, Dpysl3, Snap47, AC132444, Rps23-ps1, Ndst4, Rbfox2, Eif4a-ps4, Glul, Actr1a, Sptbn1, Abr, Taok1, Dner, Prpf8,
Ptbp2, Insr, Mtcl2, Tet3, Sf3b1, Apod, Abhd2, Zfp512b, Thsd7a, Ankrd16, Pcdh11x, Alcam, Rab3gap1, Matcap1, Dock9, Col1a2, Cdc50a, Huwe1, Ahcyl1, Syt4, Tia1, Psg16, Rps5, Aff4, Nfat5,
Slc12a5, Srsf2, 9930111J21Rik2, Trpm3, Lrrc58, Rpl15-ps3, Zfp101, Ap2m1, Zswim8, Dmd, Lrp1, Rack1, Eif5, Gm42669, Zfp280d, Prkce, Snx10, Rpl10a-ps1, Ubb-ps, Eif4b, Ddb1, Pafah1b1, Lancl1, Ywhag, Ppp3cb,
Tomm70a, Cdc42bpb, Ebf3, Tpt1-ps3, Phf14, Pebp1, Gng2, Rapgef6, Tcf20, Brd2, Kif5a, Arnt2, Ncan, Fat4, Reln, Supt6, Slc6a20a, Spock3, Hnrnpa0, Nnat, Usp22, Kif1a, Ubc, Zhx3, Tnks,
Adgrl1, Tnrc6c, Cpeb2, Dchs1, Rbm33, Gm21092, Kctd12, Cep170, Gm37515, Trim2, Gm42927, Plekha5, Cdh2, Nova2, Atp9a, Cd24a, Fn1, Caps2, Ptprs, Apc2, Rps7-ps3, Col4a1, Herc2, Ddx3y, Mprip,
Ccni, Ntrk3, Sqstm1, Ndn, Wdr6, Meis2, Ptprd, Nlgn2, Marcksl1, Gm44578, Pign, Brsk1, Npm1, Mest, Ptms, Klf7, Psap, Cacna1h, Cnbp, Negr1, Vim, Syne2, Elapor2, Chd3, Caln1,
GM10800, Tnrc18, Uba1, Cfl2, Cacna1b, Chd4, Hbb-bt, AC182748, Dync1h1, Tcf4, Sez6l2, Tmod2, Gm17131, Peg3, Nav1, Kmt2a, Gm13722, Timp3, Creb5, Fasn, Atp1a1, Tubb3, Birc6, Nrep, Epb41l1,
Tcf25, Eif2s3y, Hnrnpa2b1, Nopchap1, Pik3r1, Traf5, Afap1, Fstl5, Pacs2, Gm43960, Map4, Crmp1, Ubr4, Hbb-bs, Kif1b, Gpi1, Kdm5d, Ctrc, Sparc, H1f4, Trrap, Sparcl1, Odc1, Igsf3, Ubr5,
Gm43540, Zfhx3, Atp6v1b2, Col3a1, Gm42718, Cul3, Add2, Prrc2c, Pdzd2, H1f0, Plcg1, Fras1, Mib1, Gm10123, Gm9843, Aplp1, Luc7l2, Pbx1, Pkd1, Hba-a1, Vcp-rs, Psmd2, Pde4d, Mdga1, Tmem72,
mt-Nd5, Cracd, Armcx2, Prkaa2, B3galt2, Enah, Kif5c, Flna, Arrdc3, Rtn1, Fat1, Uchl1, Kif21b, Purb, Gm10288, Adcy1, H1f2, Erbb4, Son, Atp13a2, Edil3, Cers4, Zbtb20, Zranb2, Paip1,
Cpa6, Map6, Snn, Cadm2, Clcn3, Foxp2, Nefm, Tfap2b, Rbms3, Nt5dc3, Htt, Gdi1, Igfbp3, Ttr, Adgrb2, Neto2, Meis1, Atp1a3, Psd, Ap2a2, Dclk1, Sv2c, Ptgds, Fry, Tenm3,
Zfhx4, Ttc3, Acad9, Prkacb, Asxl3, Srgap3, Xkr4, Nbea, Scn3b, Elavl3, Oga, Rab11fip2, Agrn, Ina, Gpm6a, Maged1, H2ac19, Srrm2, Robo2, Dpp10, Snrnp200, Igfbpl1, Rrm1, Rab6b, Dennd1b,
Atp1a2, Erbin, Sptan1, Gm17132, 5830417I10Rik, Gnao1, Gm38393, Camk2d, Ywhaz, Kmt2d, Tnik, Nisch, Actg1, GM21750, Ids, Pcdh7, Ttyh3, Serpini1, Trank1, Tmcc1, Lamc1, Spock2, Enpp2, Mtpn, Ppfia2,
Bmpr2, Zranb1, Ints1, Nyap2, Scd2, Eps15, Snrnp70, Celsr3, Megf8, Cntnap2, Leng8, St8sia2, Nedd4, Lmtk3, Gsk3b, Pfkp, Igf1r, Gprin1, Gria2, Ppp2r5a, Camta1, Lrp1b, Acadsb, Ahnak, Notch2,
Camk2g, Csde1, Ubqln2, Gramd1b, Cask, Zkscan2, Gm21769, Rev3l, Arhgap32, Gm9443, Ccser2, Rtn3, Tbc1d24, Hdlbp, Prrc2a, Morf4l1, Pam, Aldoc, Pcdh9, Rbfox1, Nsg2, Myo5a, Slc38a6, Cfh

Down-regulated or lower (497):
Atp5mj, Chmp1b2, Abce1, Ablim3, Acat2, Actb, Ahi1, Akap9, Akirin1, Amd1, Amz2, Ap1g1, Ap2b1, Apaf1, Apoe, Araf, Arcn1, Arhgap12, Arhgap5, Arhgef12, Arl6ip1, Arrb1, Atg12, Atp2a2, Atp2b1,
Atp5f1a, Atp5f1c, Atp5if1, Atp5me, Atp5mg, Atp5mk, Atp5po, Atp6v1a, Atp6v1c1, Atxn7l3b, AW551984, Basp1, Bend6, Bex2, Bpnt2, Bptf, Btaf1, Btbd1, Btbd10, Btf3, Bzw1, C77370, Cadm1, Calm1, Calm2,
Calm3, Calr, Camsap2, Canx, Capn7, Caprin1, Cbx5, Ccdc107, Ccdc50, Cct2, Cct4, Cdc42, Cdc42bpa, Cdc42se2, Cdh11, Celf4, Rnf227, Chordc1, Chtop, Cibar1, Clstn3, Cmtm4, Copg1, Cox5b, Cox6b1,
Cox6c, Cox7b, Cox8a, Coxfa4, Cpe, Cpeb4, Creb1, Cs, Cspg5, Cstf2, Ctnnb1, Cul1, Cxadr, Cycs, Cyp51, Daam1, Dbi, Dcaf7, Ddx17, Ddx5, Dhx57, Dnaja1, Dnaja2, Dnajb6, Dtd1,
Dusp11, Dync1li1, Dynll1, Dynlt1b, Dzank1, Dzip1, Dzip3, Edem3, Ednrb, Ehbp1, Eid1, Eif2s1, Eif2s3x, Eif4a1, Eif4a2, Eif4g2, Elmod1, Elovl6, Eno1, Epm2aip1, Eps8, Fabp3, Fabp5, Fabp7, Far1,
Fau, Fem1b, Fndc3a, Ftl1, Fut9, Fxyd6, G3bp1, G3bp2, Gabarap, Gabarapl1, Gabbr1, Gabrb1, Gabrb2, Gad1, Galnt2, Gap43, Gapdh, Gdap1, Gjd2, Glrb, Gm10177, Gm10275, Gm15459, GM15662, Mtrnr2l7,
Gm20716, Gm28437, Gm28438, Gm28661, Gm29216, Gm4366, Gm4631, Gm4724, Gmfb, Gmps, Gnai1, Gnl3l, Gpm6b, Gpr158, Gpr85, Gprasp1, Gprasp2, Gprin3, Gria1, Grip2, Gstp1, H2az1, H3f3a, Hacd3, Hap1,
Hdac11, Herc1, Hmgcr, Hmgcs1, Hnrnpu, Hook3, Hpcal4, Hsp90aa1, Hsp90b1, Hspa4, Hspa4l, Hspa5, Hspa8, Hspd1, Ice1, Id4, Idh1, Igfbp5, Impact, Inpp5f, Ipo7, Kidins220, Kif2a, Kif3a, Kitl,
Klf6, Klhl23, Kpna1, Kpna4, Kpna6, Lancl2, Lars2, Lcorl, Ldha, Lin7a, Lonrf2, Lrrcc1, Lrrn3, Lyst, Maged2, Mal2, Manf, Map2, Map2k4, Mapk9, Marcks, Matr3, Mdn1, Mettl16, Mfge8,
Mid1, Mlec, Mmd2, Mrfap1, mt-Atp6, mt-Atp8, mt-Co1, mt-Co2, mt-Co3, mt-Cytb, mt-Nd1, mt-Nd2, mt-Nd3, mt-Nd4, Mtch1, Myh10, Myo9a, N4bp2, Naca, Nalcn, Nap1l4, Nap1l5, Ncapd2, Ncoa4, Ndel1,
Ndfip2, Ndrg3, Ndrg4, Ndufa13, Ndufb2, Ndufb8, Neo1, Nln, Nmt2, Nova1, Nrcam, Nrn1, Nsf, Nsg1, Nudt3, Nufip2, Nup153, Ociad1, Ostc, Otud6b, Oxct1, Pak3, Pank3, Papola, Pcdh17,
Pclo, Pcm1, Pdia4, Pdia6, Pds5b, Pdxk, Pfdn5, Pfn2, Pgam1, Pgap1, Pgk1, Phip, Picalm, Pik3r3, Pkia, Plxnc1, Ppia, Ppm1e, Ppp1ca, Ppp1cc, Ppp2ca, Prkar2a, Prkcb, Prmt2, Prox1,
Prpf19, Psip1, Psma3, Psma4, Pten, Ptges3, Ptma, Ptn, Ptprz1, Rab2a, Rab6a, Rabep1, Rad23b, Rala, Ralgps2, Ran, Ranbp6, Raph1, Rasgrf2, Rbm12b2, Rcan1, Reep1, Rgs17, Rif1, Rnd3,
Rnf14, Rnf187, Rock2, Rpl10, Rpl11, Rpl13a, Rpl14, Rpl15, Rpl17, Rpl21, Rpl22l1, Rpl23, Rpl23a, Rpl27-ps3, Rpl27a, Rpl28, Rpl30, Rpl31, Rpl32, Rpl35, Rpl36, Rpl36a, Rpl36al, Rpl37, Rpl37a,
Rpl38, Rpl39, Rpl4, Rpl7, Rpl7a, Rpl8, Rpl9, Rplp1, Rplp2, Rpn1, Rps11, Rps12-ps3, Rps13, Rps14, Rps15, Rps15a, Rps17, Rps19, Rps2-ps10, Rps21, Rps23, Rps24, Rps25, Rps26, Rps27,
Rps28, Rps29, Rps3, Rps3a1, Rps4x, Rps6, Rps7, Rps8, Rpsa, Rragd, Sacm1l, Scarb2, Scg5, Scn1a, Scn2a, Scn3a, Sec62, Selenoi, Serbp1, Sfpq, Sfxn5, Sirpa, Skp1, Slc17a6, Slc1a3,
Slc20a1, Slc25a4, Slc39a10, Slc6a7, Slc7a14, Smarca5, Smarce1, Smg1, Snap29, Snca, Snx27, Sox2, Sox4, Sqle, Srp54b, Srsf1, Srsf10, Srsf3, Srsf7, Ss18l1, Ssr3, St13, Stau2, Stmn4, Stox2,
Strbp, Stx7, Sumo2, Swi5, Syngr1, Syp, Syt13, Tasor, Tbca, Tceal9, Tex2, Tfrc, Tln2, Tma7, Tmbim6, Tmem106b, Tmem130, Tmsb10, Tmsb4x, Tmx1, Tmx4, Tnc, Tnks2, Tnpo1, Tomm20,
Top1, Top2b, Tpi1, Tppp, Tpt1, Tra2a, Trib2, Trim44, Trio, Trp53bp1, Tspan13, Ttbk2, Ttc14, Tuba1b, Tubb5, Tubb2b, Tubb4b, Uba52, Ube2v2, Ubxn4, Unc80, Uqcrb, Uqcrh, Usp15, Usp29,
Usp33, Usp47, Vapa, Vat1, Vps13a, Vti1b, Wdr82, Wnk3, Xbp1, Ywhae, Ywhah, Ywhaq, Zbtb41, Zc3h15, Zcchc12, Zcchc18, Zdbf2, Zfp354c, Zic4, Zfp638, Zwint, Zyg11b
